Set: RPL6
Species: Homo sapiens
Database: Harmonizome dataset CM4AI KOLF21J CRISPRi Gene Perturbation Atlas
Description: ribosomal protein L6. Ribosomes, the organelles that catalyze protein synthesis, consist of a small 40S subunit and a large 60S subunit. Together these subunits are composed of 4 RNA species and approximately 80 structurally distinct proteins. This gene encodes a ribosomal protein that is a component of the 60S subunit. The protein belongs to the L6E family of ribosomal proteins. It is located in the cytoplasm. The protein can bind specifically to domain C of the tax-responsive enhancer element of human T-cell leukemia virus type 1, and it has been suggested that the protein may participate in tax-mediated transactivation of transcription. As is typical for genes encoding ribosomal proteins, there are multiple processed pseudogenes of this gene dispersed through the genome. Two alternatively spliced transcript variants encoding the same protein have been found for this gene. [provided by RefSeq, Jul 2008] (NCBI Entrez Gene Database, 6128)
Set type: gene perturbation
Association: gene-gene perturbation associations by differential expression of gene A following perturbation of gene B
Measurement: gene expression by RNA-seq

Increased expression (376):
TRIM15, FSD2, ALPK2, ARHGEF15, ASMT, GCKR, TRPV2, RGL4, SFTPD, TDRD6, LCN10, RAB24, SLC28A2, PSCA, LGI1, NPIPA7, MMP20, TNFSF13, SPOCD1, COL8A1, ADRB2, TMEM244, ATXN7L2, ELMO3, C11orf52,
NCF2, ERN2, FCGBP, OR2AG1, SHC2, LRRC56, UCP3, KCNJ8, KCNJ2, HSD3B7, LILRB3, ATOH8, SULT6B1, FAM81B, SPDEF, DSPP, RASGRF1, MAFA, ALDH1A1, R3HDML, CD36, C16orf54, IL17B, LANCL3, OR51I2,
CDCP2, DNAH7, KCNK13, ANGPTL7, TSHR, CYSRT1, SCIN, TMC2, CYP27B1, CHRNB3, ITIH4, RPH3A, RTP1, PNMA6F, ABCA2, HES2, PNLDC1, MC2R, SLC10A4, STAP1, PANO1, CCDC87, SMCO2, TNS2, SPINK2,
LRRC8C-DT, ELOVL3, FMO1, FMO3, CEACAM8, C20orf202, OR6F1, TMPRSS7, DOK7, ZNF441, SPATA22, MAGIX, ABCA9, OSTN, TUBA4B, CNGA4, HNF1B, RD3, RHCE, HTRA3, ANKRD42-DT, AGA-DT, NOTCH2NLB, LINC02798, RAMACL,
ODAPH, AJM1, MARCHF10, HJV, H1-1, GOLGA6L7, MCHR1, ROPN1B, PROP1, ADPRHL1, MYH3, ASIC4, OOSP1, PRB2, SLFN14, ISM2, KLF15, SLC22A16, NDRG1, HMGCLL1, ELF4, STKLD1, SOX7, ALK, MYO7A,
FGF23, SLC5A9, SLC26A3, HPCAL4, PRB3, ZFP28, IRF4, PTH, IL1R2, C7, RGS22, CNTFR, EXOC3L1, MYOT, C6orf118, MYH15, NPNT, VASH1, ULBP3, SLC22A25, HPR, AGA, TNFRSF19, GNLY, CHIT1,
APOH, DCDC2B, GP1BA, PCDHGB2, A3GALT2, CATIP, CNGB3, ABCG2, NIM1K, CLIC2, HELT, SLC25A52, APBA1, C20orf144, RELN, ZMYND10, SPRN, SST, GOLT1A, RORC, GNG3, FBXL22, P2RX7, ECE2, G0S2,
TTLL10, HCLS1, TEKT3, PKDREJ, C11orf96, AQP6, PABPC4L, CRYBB2, CXCR4, HPX, CTAGE9, KRT222, ADAM7, OLFML1, BTNL8, PSKH2, GRK7, ANKRD65, VWA3B, RASGRP3, NLRC3, NXNL1, C2CD4D, EMP1, HCRT,
LYG2, LYG1, RSPH10B2, NOX1, FOSB, CIB3, GPRC6A, GPR146, TRPM2, NAT2, NAT16, MOG, SEL1L2, KCNA2, MMP3, FUT3, C10orf90, ACAN, MSANTD1, RAD9B, PPP1R3A, PPP1R3G, XCR1, BPIFC, ZNF835,
CYP3A43, CXorf49C, ST18, GBX2, POTEF, MAPK11, ECM1, SLC4A1, CTSO, SLC4A4, RIPPLY2, TMIGD2, LSMEM1, SCUBE1, SLC24A5, ANKRD62, ABCA10, OR4D10, SLC38A3, HERC3, ROM1, SLC38A8, LST1, ZNF497, PRTN3,
C3orf49, MPZL1, JAZF1, LEO1, DOK4, CYB5R1, TRIB3, FOS, GPAT3, ARSD, ANO5, LCA5, RTL8A, KCNH2, SMAP2, NDUFAF8, XKR7, GLA, CREB5, SOX2, PACRG, CYB561D2, DLG5, MSANTD4, MEF2A,
LRRC4B, AP1G2, ZNF385C, MYOZ1, NDUFS1, GPHN, TET1, ADAM23, PPP6R2, CDC50A, BACC1, TRABD2B, EIF4E3, HK1, ZDHHC7, DNAJC1, PEX26, TP53I3, TPR, COG1, PRKCZ, TBC1D31, NBEAL1, KLHL12, HPN,
LARS1, CCDC62, EMILIN1, ANO9, EHBP1, AUH, ENTPD1, BEND6, ZNF485, MGARP, DOC2B, KMT2A, FAM222A, SPIN2A, SMNDC1, TMEM115, CACNA2D3, DESI2, QARS1, ANAPC11, PAPPA, H2BC15, PLEKHG5, SPOCK1, ZMAT3,
ZBTB17, YY1, ARHGAP4, PKN2, COG7, PCNX1, POLD4, STX17, ACOT9, AK4, NCKAP5L, PGLS, DNAAF11, CHRM5, ENOX1, PEX39, NCOA3, AASS, BICRAL, LNPEP, GALNT11, HEATR4, HESX1, IQCJ, PRRC2B,
PIK3C2A, FER, ZNF439, HECW1, MYO9A, GBF1, ERV3-1, SNRNP35, NF1, RHOBTB1, PCYT1A, FAM174A, KIZ, PDCD7, PKN1, NUP98, PIGC, ZMAT4, PDZD2, TTC27, SGIP1, CRCP, CCAR1, BCL2L13, USP16,
NOS1

Decreased expression (179):
FLT3LG, TMEM187, CSPG4, IREB2, LMBRD2, PCDHB16, CAV2, CDV3, TLE6, PCDHGA10, CST6, SIT1, DLL1, KIF6, SCML1, SERTAD4, TMC8, RPL18, ZNF572, DHRS2, IRX2, EPSTI1, ICAM1, ADGRE3, APLP1,
SLC15A2, ANKRD7, SPAG1, TP53TG5, SHOX, FAM47E, OXSM, TIGD2, TMEM253, CCDC163, KLHL17, ZNF10, RNF227, ALKAL1, IGF1, NBPF20, CRIPTO3, TMEM191C, AHI1, TMEM269, VWA3A, SFXN3, IQCC, PCDH9, MIEF2,
ENPP2, TAC4, TAC1, PWWP3B, SLC52A1, TNFRSF25, ACVR1C, PXMP4, PPP2R2C, SPSB2, PABPC5, PWP2, PPP1CA, SNRNP40, IMPACT, MPP3, SYT16, NECAP1, C21orf58, MARCHF11, PRDM11, ZNF649, MYO1C, UQCC5, ZNHIT3,
PTP4A3, SP2, PBXIP1, HCN4, BCO2, TMBIM1, ANO7, ZC3H10, AKR1C1, CFAP58, CENPVL3, CASP10, IBA57, SRXN1, SELENOS, ZNF548, ITGA4, C16orf96, CAPN5, SFN, BTBD10, SMIM10L2B, FERRY3, ABCB9, SEMA4F,
GLCCI1, LIMCH1, SNRPE, U2SURP, NUDT15, EXOSC8, TMEM258, PHACTR2, GRHPR, EIF3K, TMEM259, MRPS26, GTF2B, TEAD4, SNX10, YBX1, EPRS1, RER1, MED6, HNRNPH3, CACYBP, LRRK1, UQCC4, PFDN5, ZNF692,
FTL, ASIC2, GMPPA, RIF1, VCPIP1, COX8A, ITFG2, BANF1, KCNC1, MON1A, RETSAT, HMMR, B2M, IGFBP4, TPRG1L, CLCN7, DENND1B, RCN2, MN1, GABARAP, C2orf69, SECISBP2, ATG4D, DDOST, MMP23B,
SLC6A9, KRABD2, HDLBP, FSTL4, AKR7A2, MFAP1, LAMA3, PDGFRB, SRGAP2, BTBD2, ZNF516, MORF4L1, C1QBP, PCDH7, TMEM120B, PIGW, EEF1G, SLC25A10, TCEAL2, C19orf47, CMC4, CYBRD1, STMN1, MGST1, NEK7,
FSD1L, SLC75A1, PRDX1, MRPL13
